BRD-K19220233_JNK-9L_BT20_3_h_3.33_um
Homo sapiens, Harmonizome dataset LINCS L1000 CMAP Signatures of Differentially Expressed Genes for Small Molecules

Set type: small molecule perturbation
Association: gene-small molecule associations by differential expression of gene following small molecule perturbation
Measurement: gene expression by L1000 assay

Increased expression (29):
LYN, MEF2C, ADIRF, LAMP5, PECAM1, TCF4, CD93, FOLR1, CXCR4, MAN1A1, EMX2, DPYSL2, COG7, PLEKHA1, CHST15, PAPSS2, GAS6, MYO1B, IRF8, CD55, 1060P11.3, GUSBP3, CSTA, LEPR, TMSB15A,
CEACAM6, RUBCNL, COXFA4L2, IGFBP2

Decreased expression (31):
JUN, MT1X, SLC2A3, FZD7, SPOCK1, ATF3, CDKN1B, CITED2, BASP1, NRIP1, IER3, DUSP5, NRN1, WEE1, ID1, GDF15, ZFP36, CCNE1, TFAP2A, KCNJ16, BTG2, TBX3, HOXA10, JUNB, CDC25A,
CDCA4, TIPARP, CCN1, MYC, BTG1, PFKFB3
